CDH3
Homo sapiens, Harmonizome dataset CM4AI KOLF21J CRISPRi Gene Perturbation Atlas

cadherin 3, type 1, P-cadherin (placental). This gene is a classical cadherin from the cadherin superfamily. The encoded protein is a calcium-dependent cell-cell adhesion glycoprotein comprised of five extracellular cadherin repeats, a transmembrane region and a highly conserved cytoplasmic tail. This gene is located in a six-cadherin cluster in a region on the long arm of chromosome 16 that is involved in loss of heterozygosity events in breast and prostate cancer. In addition, aberrant expression of this protein is observed in cervical adenocarcinomas. Mutations in this gene have been associated with congential hypotrichosis with juvenile macular dystrophy. [provided by RefSeq, Jul 2008] (NCBI Entrez Gene Database, 1001)

Set type: gene perturbation
Association: gene-gene perturbation associations by differential expression of gene A following perturbation of gene B
Measurement: gene expression by RNA-seq

Increased expression (205):
DNAAF19, IRX1, SBK3, C17orf107, ZNF467, TXLNB, PRR4, BICC1, SCG2, PRPH, COL17A1, SYCP2, MSX2, CLDN34, ITIH6, PCDHA3, NACA2, ZFP57, FCER2, CHRD, TBX22, GPR149, PDE6H, CCDC116, NANOS3,
GPR6, PI16, MUC20, RGS9BP, SLC6A19, SLC6A4, PRSS41, ADGB, STRA8, TRPV6, C1orf146, OR1L8, C1GALT1C1L, IL2RA, TAS2R19, MPL, UNC45B, SLC9C2, PCDHB1, XCL1, GLYAT, KCNJ9, PAX2, OLIG3, ASB12,
PECAM1, TRIM74, MYO16, THSD8, CLXN, CBLIF, TLE7, RUSF1, GBP1, NCKIPSD, OR56B2, CXCL13, CBY2, GSTT4, WASL-DT, LINC02268, CPNE8-AS1, NOTCH2NLB, H2BK1, SMIM35, AKAIN1, AKR1C8, STMN4, PDF, RSPH4A,
SPDYC, KCNT1, C1QTNF8, SLAMF6, AWAT2, DNASE2B, GOLGA7B, MAG, NPFF, HNF1A, ADRB3, PAPOLB, TREX2, HSPA6, DOK2, FCMR, TSPAN1, DYNLRB2, REG4, MKRN3, FIGLA, MAB21L2, PRSS55, AICDA, OR13A1,
ZC3H12D, DNAJC22, ALOX5AP, C9orf50, ACKR1, SIGLEC15, CARNS1, CDH17, SPEF1, MAGEB17, CST4, CSTA, HOXD3, APOC4, TCEA3, URAD, EVPLL, DSC1, FBXO39, ZP1, KRT15, TEKT1, PLEKHS1, GCM2, DCT,
TTC24, TSSK1B, DRC7, SYT5, RBP3, CYP4B1, SMCO3, ZNF831, ERAP2, BHLHA15, SLC10A6, GP1BB, DMRTC1, CLEC2A, WNT10B, OXER1, GRAP2, CTSS, RNF148, PGR, CTRB1, AMDHD1, PPP1R3G, BHMT, ALDH3A1,
PPP1R3A, PGPEP1L, CELF3, IFFO2, LYG2, GOLGA6C, DPF3, APP, MAX, SUPT5H, DSE, ATG16L1, PSMD12, PECR, CCT3, XPOT, GFRA1, TGFA, SHISA3, TNNI3K, MCTP2, VAV2, EYA2, ARSL, DSCAML1,
NKAIN2, SNX33, PPP1R3F, ZNF91, ANKRA2, PKDCC, TPBG, PTGS1, FXYD7, RPN1, ETS2, MISP3, EXOC7, ITGB5, FANCD2OS, TUBGCP5, DCAF8, FOXK1, FMC1, TUFM, TSHZ2, IARS1, FER1L5, ST6GALNAC3, PTPN6,
DNAAF4, WWP1, USP9X, ZSWIM1, FAM3A

Decreased expression (107):
CBFA2T3, SNPH, ZNF324, MSC, ARHGEF16, CXCL1, POSTN, RASSF5, TDO2, CDKAL1, CD22, ACADL, MS4A12, KIF12, PGM5, LAMP3, RPLP1, LYVE1, LOC112694756, HASPIN, GNGT2, DLEU7, FIMP1, APOBEC3H, FAM240C,
ABCB11, FAM186A, MIP, ZNF439, TSSK6, AACS, SPINK5, OSGIN1, DNAAF6, ABCG8, ADRA2A, GJC1, FAM209A, C2CD4D, NT5DC4, SORCS3, OMD, HMGB4, OR56A3, TMIGD2, RIIAD1, FBXL20, NBN, F12, HNRNPA1L3,
MOB3C, ASIP, SCN2A, ZNF396, SRRM1, CDH3, GOLGA1, MYB, HSF5, GUCA1A, RUFY2, ASCC3, IFT20, RHOU, UQCRH, TLN2, MAMLD1, TDRP, SCOC, ID4, CERS2, TMEM250, PZP, LRRC36, SCAMP2,
HS6ST3, TMEM236, YPEL1, ARCN1, RPL37A, THEM6, SHC1, SNCAIP, FKBP6, PDGFA, KAT6B, PCGF6, ZSWIM7, TOR1AIP1, ST3GAL5, DHPS, DOCK5, AQP5, GDF5, RAE1, CHMP2B, MCM6, LHCGR, OR14A16, CARM1,
PLA2G7, SLC2A11, MAST3, MYO9B, NCAPH2, SMARCAL1, ESRP1
